Organism: Mus musculus
Source: Enrichr library RNAseq Automatic GEO Signatures Mouse
Set type: genes differentially expressed between conditions of a GEO RNA-seq study

Up-regulated or higher (250):
Abca7, Abcg4, Abhd11, AC109138.1, Ache, Adam11, Adam1a, Adck5, Aire, Amt, Ankrd16, Aoc2, Apol7e, Arglu1, Arl5b, Atp11a, Bmp1, Bnip1, Bud31, Carmil3, Carns1, Catsperg1, Cavin2, Cbx7, Ccdc59,
Ccm2l, Ccnl1, Cd28, Cd46, Ceacam16, Cers4, Cfap53, Cfap91, Cfl2, Chchd7, Chkb, Ciita, Ckb, Clcn2, Coq10b, CR936839.1, Cuedc1, Cxcl10, Cxcl12, Ahrr, Dclk2, Dennd2d, Dennd6b, Dhrs11, Dnah7b,
Dnase1, Dnhd1, Doc2g, Dock6, Dph3, Dpm1, Dsel, Dst, Dusp8, Dvl1, Egfl8, Egr4, Eif5, Eme2, Eml5, Erdr1x, Ermap, Fastk, Flt3l, Fmo1, Gbp4, Gimap6, Gla, GM10040, Gm14137,
Gm14654, Gm14735, Gm15446, Gm17083, GM21750, Gm21769, GM21897, Gm28661, Gm29216, Gm42669, Gm42785, Gm42927, GM43518, Gm43540, Gm45038, Gm7334, Gm8113, Gpr153, Gpr162, Grin3a, Guf1, Gzmb, H2-Aa, H2-Ab1, H2-Eb1,
H2-Q1, H2-Q5, H2-Q6, H2-Q7, Ppox, Hdac10, Hexd, Hgfac, HIST1H2AP, Htra2, Ifitm7, Ighv4-1, Igkv10-96, Il1rl1, Il20rb, Impact, Inha, Insl3, Jag2, Kdm6b, Kel, Klrk1, Krabd3, Ksr2, Lcor,
Leng8, Lpl, Lrrc18, Ltbp3, Maff, Mafg, Mapk6, Mapk8ip3, Mcoln2, Mcts2, Metap1d, Mfsd2b, Mier2, Mroh7, mt-Atp8, mt-Co1, mt-Co3, mt-Cytb, mt-Nd1, mt-Nd2, mt-Nd3, mt-Nd4, mt-Nd4l, Mtx3, Muc3a,
Naip5, Ndor1, Nle1, Nnat, Npepl1, Npr2, Nr1h2, Nr4a3, Nrbp2, Ogt, Paxbp1, Pde1b, Pde4b, Phykpl, Pim3, Plag1, Plaur, Plbd1, Plppr3, Ppan, Ppcdc, Ppp1r12c, Ppp1r9a, Ppp4r1l-ps, Preb,
Prkab1, Pkd2, Prrt2, Psd, Psg16, Pstk, Pyroxd2, Rabgef1, Rap1gap, Rbak, Robo3, Robo4, RP23-281F13.1, Rpain, Rpl17-ps9, Sat1, Scai, Cd36, Sec61a2, Sfi1, Shank3, Shfl, Shtn1, Siglec1, Slc16a6,
Slc16a8, Slc1a5, Slc20a1, Slc22a17, Slc4a3, Smim3, Snapc4, Snx22, Sptb, Taf1d, Tasl2, Tbkbp1, Tbxas1, Tincr, Tiparp, Tle2, Tmem259, Tmem63b, Tmem72, Tpcn2, Trim3, Trim39, Trp53inp2, Trub1, Tshb,
Tspo2, Ttc39b, Ttll4, Ubp1, Ugt1a1, Vmp1, Xlr4b, Ypel4, Yrdc, Zbed6, Zbtb10, Zbtb21, Zc2hc1c, Zc3h12a, Zcrb1, Zdhhc1, Zfp488, Zfp512b, Zfp57, Zfp618, Zfp692, Zfp783, Zfp932, Zkscan2, Zscan18

Down-regulated or lower (250):
Hmgn5, Aldh1b1, Gimap1, Gm2a, Tnfrsf1b, Tmem115, Rnf26, Extl3, Gpr160, Tubb5, Myof, Mapk1, Sdha, Acot7, Pip4p2, Rhoa, Ubqln2, Tgfb1, Orai3, Dck, Paqr5, Dglucy, Atp1b3, Nsf, Cd93,
Wdr1, Fkbp4, Nherf1, Fut8, Eif3c, Ighv1-55, Kctd1, Gm21378, Tcf19, Pclaf, Lrrc75a, Sash3, Ly6a, Cotl1, Mavs, B4galt1, Plcl1, Vps33a, Rfwd3, Nxpe3, Rac1, Dcaf12, Bgn, Sae1, Orai1,
Impa1, Sell, Rangap1, Ffar2, Alg9, Atp1a1, Mis12, Myc, Prkaca, Gbp3, Rbm17, Pagr1a, Rhog, Atf6b, Ywhah, Mrfap1, 5031439G07Rik, Isoc2a, Ass1, Pabpc1, Cmtm7, Dag1, Lcp1, Selplg, Nfe2l1,
Glb1, Muc13, Gnai2, Prelid1, Ckap5, Grn, Ptger3, Naa40, Rpl28-ps1, Lgals3bp, Ctu1, Micu1, Smap2, Enc1, Cap1, Lix1l, Coro1c, Smarcd2, Actb, Tram1, Kdelr1, Gopc, Rps6ka3, Gnb1, Ighv5-9-1,
Rrm2, Nono, Eif3f, Ticam2, Chp1, Mad1l1, Rps26, Desi1, Tmem229b, Tdp1, Phax, Melk, Cep128, Pink1, Ifitm3, Polr2a, Pigt, Usp15, Rtn3, Zfp706, Dusp7, H2ax, Dym, Emb, Bmyc,
Zfp87, Igfbp4, Tspan14, Egln1, Thap2, Npc2, Zfp422, Rac2, Jpt1, Nudt3, Hnrnpul1, Zfp358, Gpd1l, Nanp, Ubqln1, Ncoa4, Ints5, Znrf2, Depdc1b, Prcp, Calhm2, Eef2, Oxct1, Smarcc1, Rpl18a,
Dntt, Gltp, Irgm2, Smc1a, Fto, Ttll5, Sh3kbp1, Cbfb, Vps35l, Copz1, Cd44, Slc39a10, Cnp, Repin1, Gyg1, Homez, Zfp46, Asf1b, Kdelr2, Cdca4, Pacc1, Mapkap1, Parvg, Ercc6l, Tapbp,
Tnfrsf21, Slc39a6, Ubfd1, Nmral1, Chsy1, Ube2c, Thbd, Cln6, Diaph3, Kcnk5, Zbtb2, Ccnd3, Cfl1, Mtch1, Fbxo46, Plp2, Lgals9, Ly6e, Hnrnpm, Lmnb1, Elovl5, Arf6, Bak1, Ifit3b, Parp1,
Ube2l3, Sh3bgrl3, B2m, Anxa6, Ube2v1, Aar2, Suox, Calm3, Rsph3a, Asrgl1, Bex6, Slc35c1, Fadd, Spidr, Dcps, Dap, H2-DMa, Cebpg, Chtf8, Uap1, Nrm, Ndrg3, Plk1, Rab31, Ints9,
Qser1, Ppp3ca, Cpt2, Thap11, Lta4h, Gm20784, Anp32e, Bst2, Zbtb14, Acsf2, Gphn, Dtx3l, Ywhag, Pola1, Eif4b, Ctdsp1, Ap2b1, Top2a, Csgalnact1, Anp32a, GM20388, Fads3, Cdca8, Tex2, Ilrun

Gene list: Lin Sca1 Ckit Usp15 GSE160525 1
Study: GSE160525
